Organism: Homo sapiens
Source: Enrichr library RNAseq Automatic GEO Signatures Human
Set type: genes differentially expressed between conditions of a GEO RNA-seq study

Up-regulated or higher (250):
IKBKE CHAC1 SPRY4 ZC3HAV1 TRIM14 ZPR1 STAT2 MAP3K14 BIRC3 RP11-458D21.5 GREM1 SHFL CFB BIRC2 ZC3H12A TRIM25 NFKB2 PHLDB2 RELB LAMB3 DPPA4 TMPRSS3 TNFRSF12A STAT1 AC241585.1
AMOTL2 TIPARP CDH6 CADM1 FHL2 HES4 TNFAIP3 PLSCR1 NFKBIE SDC4 PARP10 MTRNR2L6 NFKB1 IFNL1 DUSP1 MTRNR2L12 NFKBIZ ISG20 IFNL2 JUNB APOL2 ZC3H12C DDX60L PHLDA1 RPSAP48
EXT1 IRF1 RP11-468E2.4 CCL20 CSRP1 BCAR3 HERC5 IFIT5 KRT18 SLC25A48 NFKBIA IFI27 HELZ2 OAS2 IRF2BPL EHD1 DTX3L DDX60 ADCY9 KCNJ3 NR4A1 IRAK2 H3C13 FOS TUFT1
C3 CCN1 PDGFA SAMD9 RPS6KA6 ATF3 TNF ISG15 CEBPB ZNFX1 OAS1 TDRD7 PARP14 TMEM107 IFNL3 FGF23 PPP1R18 PAQR7 USP18 PLAUR ICAM1 SHOX KLF6 EPHA2 SESN2
SAT1 ETV3 ADM GBP3 CXCL11 GABARAPL1 FOSL1 PNPT1 RAPH1 IER3 RP11-113I24.1 TAP1 CCND1 SSTR2 CXCL14 PCDHGA10 MTRNR2L8 FTH1 ARK2C PML IRF7 IFIT2 MCL1 IER5 MEFV
CITED4 DACT3 APOL6 IFI6 RIGI COL7A1 VEZF1 EIF2AK2 OASL BMP2 THBS1 CDKN2AIP TNFAIP2 ADAR SLFN5 H3C10 IFIT3 DUSP5 JUN KCNJ2 KDM2A ZFP36L2 KLF4 H1-0 TCIM
NR4A2 PARP9 AC010970.2 NCOA7 IL6 CSRNP1 USP43 GDF15 PRRG3 KLF10 TNIP1 TPRA1 CTTNBP2NL IRF9 H4C5 CNNM2 MTRNR2L10 MAP4K4 SLC2A6 BST2 PLEKHA3 TRIM56 C1QTNF1 KLLN CD83
GATA6 CSF1 FOXP1 TRIM13 IER2 MT2A NRSN1 EGR1 SLC12A7 CXCL8 IFI35 ATAD3C DEPDC7 IFIT1 OTUD1 MTRNR2L1 ZFHX3 NOCT H2AC19 LCMT2 LRRC69 OAS3 H4C15 TRANK1 HLA-B
CDKN1A MAFF SINHCAFP3 KRT7 SOD2 SOX11 AGRN BTN3A2 SAMHD1 BMPR1B HSH2D EFNA1 NEUROD1 CXCL2 PARP12 NEDD4L SERPINE1 DUSP4 ZSWIM4 KRT17 TMC5 CXCL10 PDE4D HLA-E AJUBA
PPP1R15A WTAP IL32 ITGB8 H2BC26 PLK2 ZNF75A TRIM21 H4C14 TRIM26 PHLDA2 IFI44 CCL5 TNFRSF10B H4C11 H1-10 PMAIP1 ABTB2 IFI44L CEBPD IFIH1 ZFP36 NUAK2 CDC42EP2 OLR1

Down-regulated or lower (250):
ABCD3, ABCE1, AC023283.1, ACACA, ACAT1, ACSL1, ACTR2, ADGRG1, AFG3L2, AHI1, AHNAK2, AK3, ALDH3A2, ALDH3B1, ALDH5A1, ALPI, ANAPC5, ANLN, AP000769.1, AP2B1, ARL5A, ARL6IP1, ARMC1, ASPM, ATP11C,
ATP1A1, ATP2B4, ATP5MC3, ATP5PB, ATP6AP2, ATP6V1A, ATPSCKMT, AURKA, BIVM, BIVM-ERCC5, C1QTNF6, CALU, CAMKK1, CANX, CBX5, CCDC25, CCNB1, CCNG1, CD46, CDK1, CENPE, CENPF, CEP70, CGA, CHRD,
CKAP5, CLTC, CLU, CMBL, COL15A1, COPB2, COQ8A, CPNE3, CPS1, CREG2, CRTAP, CRYZ, CSPG4, DAZAP2, DHTKD1, DLGAP5, DNAJC12, EEIG2, EIF2AK1, EIF4B, ELMOD2, EPRS1, ERMP1, F11R, FADS1,
FAM81A, FASN, FDFT1, FTL, GAS2L3, GFPT1, GHITM, GPD1L, GPSM2, GSR, GTF2IP4, GTF3C2, GTF3C3, GUSBP3, H2AC18, H2AZ2, HEATR5A, HLTF, HMGCR, HSP90B1, HSPA5, IARS2, IDH2, IDI1, IMPA2,
INSIG1, IPO5, IPO7, ITGB1, ITGB3BP, ITPR1, KBTBD11-OT1, KHNYN, KIAA1549, KIF20A, L1CAM, LANCL1, LAPTM4B, LDHB, LGR4, LITAF, LMAN1, LRBA, LSM3, LSM4, LTA4H, LYPLA1, MAT2A, MBNL3, MBTPS2,
MCTP1, MDH1, MEAF6, METTL8, MIB1, MKI67, MRPL42, MSMO1, MSN, MT-CO3, MTCO1P12, MTFR1, MTPN, MYLK3, NADK2, NDUFAF7, NIPSNAP1, NIPSNAP2, NOMO1, NREP, NSF, NT5DC1, NT5DC2, NUP160, NUP210,
OAT, OPA1, OPN3, P3H1, PABPC1, PAICS, PARP1, PBK, PBX1, PBX3, PCYOX1, PDCD6IP, PDE8B, PDIA3, PDIA6, PDXDC1, PEBP1, PEG10, PHKA1, PIK3C2A, PLPP5, POC1B-GALNT4, POT1, PPIP5K2, PRDX1,
PRDX3, PREPL, PRKCI, PRKDC, PROS1, PRPS2, PRR11, PRRC1, PTBP3, PTPN11, RAB14, RAB31, RAB5B, RACGAP1, RASA1, RCCD1, REXO2, RHOBTB1, RNF26, RP11-475C16.1, RP11-512M8.5, RP11-529K1.3, RP11-561B11.2, RP11-577H5.5, RPA1,
RPN2, RRM1, RTN3, RUMY2, RUMY3, S100A4, SC5D, SCAMP1, SCARA5, SCD, SEC13, SEC23A, SEC24D, SKAP2, SKIC3, SLC39A10, SLC39A6, SLC7A2, SMAD5, SMIM8, SORBS2, SORT1, SOS1, SP1, SPAG5,
SPTSSA, SRGAP2C, SRP9, SRRM1, STMN1, STXBP1, TAF9B, TBC1D31, TBC1D4, TENM3, TLN2, TMED10, TMEM263, TMT1A, TOB1, TOMM20, TOP2A, TOP2B, TPX2, TSHZ2, TTC3, UFL1, UFSP2, USO1, ZBTB41

Gene set: Sensing Self Nonself Circular GSE81345 2
Study: GSE81345
